Gene set: 6hr famotidine
Species: Rattus norvegicus
Database: Enrichr library TG GATES 2020
Set type: genes differentially expressed in rat or human cells and tissues after a compound
Resource: https://toxico.nibiohn.go.jp/english/

Genes (22):
Ppcs, Ccnd1, Amotl2, Lrp3, Hamp, Tfcp2, Clca2, Lcn2, Cyp3a18, Dguok, Taf4b, Tmem9, Lpl, Cryl1, Rgs4, Net1, Faxdc2, Irs2, Acsm5, Aldh1a7, Csrp2, Chmp4c
